Gene list: BRD-K56196992_-666_A375_6.0_h_10.0_um
Species: Homo sapiens
Database: Harmonizome dataset LINCS L1000 CMAP Signatures of Differentially Expressed Genes for Small Molecules
Set type: small molecule perturbation
Association: gene-small molecule associations by differential expression of gene following small molecule perturbation
Measurement: gene expression by L1000 assay

Increased expression (64):
1060P11.3, ACKR3, ADIRF, AGA, AKR1C3, ANXA4, CD200, CD9, CDKN1A, CEMIP, CEMIP2, CHIC2, CIRBP, CLEC3B, CRABP2, CXADR, DKK3, DSP, DUSP1, EFEMP1, EFNB2, EPS8, FOSB, IER3, IFI27,
IFI6, IFIT1, IGFBP3, ISG15, JAG1, KLF4, KRT18, LDB2, LIMCH1, LXN, MCAM, MYH11, MYO1B, NFIL3, NR4A2, NTRK2, PCP4, PLCB1, PLK2, PLPP3, PPP1R3C, PRSS12, PTGIS, PTN, PTPRO,
RGS2, S100A4, SEMA3C, SMAD3, SNN, TEK, TES, TIAM1, TM4SF1, TMEM14A, TP53I3, TPD52L1, TSPAN7, ZNF589

Decreased expression (13):
RHOBTB3, PLK1, RRS1, LTF, CCDC86, TNFSF10, CDC25A, KCTD5, EXOSC4, PPIF, KLHL21, CXCL9, HMGA2
